TBP
Homo sapiens, Harmonizome dataset CM4AI KOLF21J CRISPRi Gene Perturbation Atlas

TATA box binding protein. Initiation of transcription by RNA polymerase II requires the activities of more than 70 polypeptides. The protein that coordinates these activities is transcription factor IID (TFIID), which binds to the core promoter to position the polymerase properly, serves as the scaffold for assembly of the remainder of the transcription complex, and acts as a channel for regulatory signals. TFIID is composed of the TATA-binding protein (TBP) and a group of evolutionarily conserved proteins known as TBP-associated factors or TAFs. TAFs may participate in basal transcription, serve as coactivators, function in promoter recognition or modify general transcription factors (GTFs) to facilitate complex assembly and transcription initiation. This gene encodes TBP, the TATA-binding protein. A distinctive feature of TBP is a long string of glutamines in the N-terminus. This region of the protein modulates the DNA binding activity of the C terminus, and modulation of DNA binding affects the rate of transcription complex formation and initiation of transcription. The number of CAG repeats encoding the polyglutamine tract is usually 32-39, and expansion of the number of repeats increases the length of the polyglutamine string and is associated with spinocerebellar ataxia 17, a neurodegenerative disorder classified as a polyglutamine disease. Two transcript variants encoding different isoforms have been found for this gene. [provided by RefSeq, Feb 2010] (NCBI Entrez Gene Database, 6908)

Set type: gene perturbation
Association: gene-gene perturbation associations by differential expression of gene A following perturbation of gene B
Measurement: gene expression by RNA-seq

Increased expression (285):
GJA4, SLC22A13, BMP8A, NPSR1, SULT1A2, TNFSF10, GYPE, CC2D2B, PBOV1, MID2, TAL2, C11orf87, FGFR3, LMO1, NME5, GSTM5, RASL10A, NECAB3, SLC26A4, RXFP1, SCN2B, LRRTM2, CD200R1L, NXPH3, CRB1,
MITF, LIX1L, DUSP15, TRPV5, RGL4, LRRC63, HBZ, MRO, NCCRP1, MDH1B, MYO1H, TMC3, GRP, ATP2A1, ETV7, FAM181B, ARID5B, S100A1, ADAT3, YY2, BSX, PTGER3, PTGER2, ZNF555, USP50,
FSCN3, TNS1, RGPD4, RGPD6, CDNF, ZNF324, ATP8B3, CNDP1, P2RY8, DNAAF19, PNLIPRP1, SIM1, STX19, FMO1, TAF9B, GRID1, IGSF22, GC, XKR3, LY6K, GATA6, SYT15, CAPN3, FKBP6, RAG1,
LRRC8C-DT, FERRY3, SAXO4, LOC122526780, FYB2, H2AC1, GARIN6, ITPRID1, TENT5C, SMIM36, TEDC1, HAO2, CNTN3, WNT9B, MAP1LC3C, TMEM278, PTPRB, RHOXF2, PCDHA7, PCDHA3, ACOT1, IL12RB2, ELAVL3, PLCXD3, ARHGDIG,
SLC22A14, MAGEB1, PEX12, COL6A6, NPIPB6, GDF9, GPR83, SHC4, ADPRH, SLC10A1, ZFP3, RSPH14, MYH11, CCDC92, HAPLN1, HLA-DRA, MEP1B, FGF4, ONECUT2, IL17REL, CCL28, LSMEM2, IGSF6, GAB3, TBX1,
IGF2, XG, HTR1B, PCDHGB2, PCDHGB1, RASGEF1C, INSM1, LRRC36, CYP4X1, KLC3, STAB1, VWF, NTN5, CCDC73, GRIN3A, NRIP2, HSD17B8, HSD17B13, APOC3, CDH15, C16orf78, ADORA1, SLC11A1, TDRD12, SNX31,
TBXA2R, SHISA4, GRIN1, BCO1, KCNA6, NLRC5, LYL1, AP4B1, SYNPO, P2RY12, DUOX1, WDR72, IL23R, PGM5, MST1R, PADI2, PDE11A, MPHOSPH8, TNNT1, GPRC6A, TBKBP1, SGK2, ADRA2A, CD226, BTBD18,
LRRC26, GCNT3, SMCO3, RCN3, CD36, GOLGA8H, CLEC2L, FZD1, TSKS, PCDHAC1, KCTD19, AK8, ANKRD31, TBC1D26, MOG, FZD8, PLCD4, CLEC4A, DAW1, ALOX15B, SLC24A5, ABCA12, POU4F1, MARK1, LCP1,
MCF2, C1orf105, ZNF534, SLITRK3, ABCA13, TRO, SMIM10L2A, FSTL5, SMAD9, E2F2, CDKN1A, TMTC2, PIGK, ITGB4, DPF3, ZNF316, TTLL5, SLC2A13, RAP2A, BRF1, CDK2, XPNPEP3, RNMT, RFC3, RBM33,
UTP20, PLBD2, RNF144B, DBNDD2, IGDCC4, P4HTM, ETFDH, CD276, FOXP1, ANGPT1, SMARCD1, PLA2G3, UTP3, AMZ1, PACSIN3, PSIP1, DAPK1, LRRC75A, PHLDA2, SYT14, KHDRBS1, ARPC3, EEF2K, CHN1, ZNF451,
CDKL3, F12, HTR7, TAF15, ESCO1, H2BC4, C6orf141, TRPM3, CRYM, PTPRK, KDM3A, ZNF385A, USP42, FAAH2, EYS, ZSCAN10, TCTN3, STAMBPL1, ZNF605, PARVB, PSAP, LRRC8D, CHFR, SLC16A2, B4GAT1-DT,
INHBA, HOGA1, KCNH3, DUSP19, ZNF446, PROK2, XKR7, SAT2, CFAP410, POT1

Decreased expression (139):
- NPW (neuropeptide W)
- CRISPLD2 (cysteine rich secretory protein LCCL domain containing 2)
- ZNF440 (zinc finger protein 440)
- WBP11 (WW domain binding protein 11)
- MAPK3 (mitogen-activated protein kinase 3)
- RPS14 (ribosomal protein S14)
- TMC7 (transmembrane channel like 7)
- NTRK3 (neurotrophic receptor tyrosine kinase 3)
- TIPARP (TCDD inducible poly(ADP-ribose) polymerase)
- ACD (ACD shelterin complex subunit and telomerase recruitment factor)
- MOGAT1 (monoacylglycerol O-acyltransferase 1)
- ZKSCAN7 (zinc finger with KRAB and SCAN domains 7)
- USHBP1 (USH1 protein network component harmonin binding protein 1)
- TTLL1 (TTL family tubulin polyglutamylase complex subunit L1)
- PTPN6 (protein tyrosine phosphatase non-receptor type 6)
- THBS3 (thrombospondin 3)
- PHF13 (PHD finger protein 13)
- SHANK3 (SH3 and multiple ankyrin repeat domains 3)
- SYT3 (synaptotagmin 3)
- SIDT2 (SID1 transmembrane family member 2)
- CKS1B (CDC28 protein kinase regulatory subunit 1B)
- PHAF1 (phagophore assembly factor 1)
- FKBP2 (FKBP prolyl isomerase 2)
- INPP1 (inositol polyphosphate-1-phosphatase)
- USE1 (unconventional SNARE in the ER 1)
- RPL3 (ribosomal protein L3)
- GGCT (gamma-glutamylcyclotransferase)
- TPT1 (tumor protein, translationally-controlled 1)
- UBL4A (ubiquitin like 4A)
- KIF9 (kinesin family member 9)
- IGBP1 (immunoglobulin binding protein 1)
- SOX4 (SRY-box transcription factor 4)
- NUDT15 (nudix hydrolase 15)
- ANAPC4 (anaphase promoting complex subunit 4)
- HDAC7 (histone deacetylase 7)
- SS18L2 (SS18 like 2)
- SPTY2D1 (SPT2 chromatin protein domain containing 1)
- DENR (density regulated re-initiation and release factor)
- CRLF1 (cytokine receptor like factor 1)
- KCNQ1 (potassium voltage-gated channel subfamily Q member 1)
- MANSC1 (MANSC domain containing 1)
- HLA-DOA (major histocompatibility complex, class II, DO alpha)
- CPE (carboxypeptidase E)
- ZBED3 (zinc finger BED-type containing 3)
- PRMT1 (protein arginine methyltransferase 1)
- YBX2 (Y-box binding protein 2)
- CHIC1 (cysteine rich hydrophobic domain 1)
- ASAH2B (N-acylsphingosine amidohydrolase 2B)
- VEGFB (vascular endothelial growth factor B)
- NPHS1 (NPHS1 adhesion molecule, nephrin)
- YBX3 (Y-box binding protein 3)
- THAP3 (THAP domain containing 3)
- PJA1 (praja ring finger ubiquitin ligase 1)
- LTAP1 (lipid transport auxiliary protein 1)
- PICK1 (protein interacting with PRKCA 1)
- CDK5 (cyclin dependent kinase 5)
- CHST7 (carbohydrate sulfotransferase 7)
- CRIPTO3 (cripto, EGF-CFC family member 3)
- OVGP1 (oviductal glycoprotein 1)
- FOXL2 (forkhead box L2)
- DKKL1 (dickkopf like acrosomal protein 1)
- CCDC110 (coiled-coil domain containing 110)
- HRH3 (histamine receptor H3)
- GHDC (GH3 domain containing)
- GRHL1 (grainyhead like transcription factor 1)
- CARD14 (caspase recruitment domain family member 14)
- RAB9B (RAB9B, member RAS oncogene family)
- SPINK2 (serine peptidase inhibitor Kazal type 2)
- STAB2 (stabilin 2)
- SKAP1 (src kinase associated phosphoprotein 1)
- AFAP1L1 (actin filament associated protein 1 like 1)
- LCAT (lecithin-cholesterol acyltransferase)
- TMEM233 (transmembrane protein 233)
- H4C6 (H4 clustered histone 6)
- PTPMT1 (protein tyrosine phosphatase mitochondrial 1)
- LAT (linker for activation of T cells)
- BTG2 (BTG anti-proliferation factor 2)
- ASXL3 (ASXL transcriptional regulator 3)
- TYMP (thymidine phosphorylase)
- MMP26 (matrix metallopeptidase 26)
- VSIG1 (V-set and immunoglobulin domain containing 1)
- RECQL5 (RecQ like helicase 5)
- PTPRN2 (protein tyrosine phosphatase receptor type N2)
- SERP2 (stress associated endoplasmic reticulum protein family member 2)
- SUMO4 (small ubiquitin like modifier 4)
- SERPINE1 (serpin family E member 1)
- KPTN (kaptin, actin binding protein)
- FAM53A (family with sequence similarity 53 member A)
- ALDH1A3 (aldehyde dehydrogenase 1 family member A3)
- LRTM1 (leucine rich repeat transmembrane protein 1)
- GDAP1L1 (ganglioside induced differentiation associated protein 1 like 1)
- SMIM1 (small integral membrane protein 1 (Vel blood group))
- CAMK2N2 (calcium/calmodulin dependent protein kinase II inhibitor 2)
- OXTR (oxytocin receptor)
- HYKK (hydroxylysine kinase)
- PLEKHB1 (pleckstrin homology domain containing B1)
- SLC30A3 (solute carrier family 30 member 3)
- WNT9A (Wnt family member 9A)
- FRS3 (fibroblast growth factor receptor substrate 3)
- BOP1 (BOP1 ribosomal biogenesis factor)
- CHID1 (chitinase domain containing 1)
- PCMTD1 (protein-L-isoaspartate (D-aspartate) O-methyltransferase domain containing 1)
- EDEM2 (ER degradation enhancing alpha-mannosidase like protein 2)
- PIM3 (Pim-3 proto-oncogene, serine/threonine kinase)
- FRMPD4 (FERM and PDZ domain containing 4)
- UBE2M (ubiquitin conjugating enzyme E2 M)
- BMP6 (bone morphogenetic protein 6)
- IRF3 (interferon regulatory factor 3)
- CD109 (CD109 molecule)
- SUSD3 (sushi domain containing 3)
- PORCN (porcupine O-acyltransferase)
- PSMB3 (proteasome 20S subunit beta 3)
- CFAP77 (cilia and flagella associated protein 77)
- BEND6 (BEN domain containing 6)
- TMEM268 (transmembrane protein 268)
- DSC3 (desmocollin 3)
- CCDC39 (coiled-coil domain 39 molecular ruler complex subunit)
- TMEM147 (transmembrane protein 147)
- PHACTR2 (phosphatase and actin regulator 2)
- B4GALT7 (beta-1,4-galactosyltransferase 7)
- HLA-DPB1 (major histocompatibility complex, class II, DP beta 1)
- COL5A1 (collagen type V alpha 1 chain)
- ZBED8L (ZBED8 like)
- CIAO3 (cytosolic iron-sulfur assembly component 3)
- PGM2L1 (phosphoglucomutase 2 like 1)
- NECAP2 (NECAP endocytosis associated 2)
- AGFG2 (ArfGAP with FG repeats 2)
- PAN2 (poly(A) specific ribonuclease subunit PAN2)
- CYB5D1 (cytochrome b5 domain containing 1)
- EFHD1 (EF-hand domain family member D1)
- PSMD8 (proteasome 26S subunit, non-ATPase 8)
- HECW2 (HECT, C2 and WW domain containing E3 ubiquitin protein ligase 2)
- RASL10B (RAS like family 10 member B)
- CCDC24 (coiled-coil domain containing 24)
- RXYLT1 (ribitol xylosyltransferase 1)
- IFITM2 (interferon induced transmembrane protein 2)
- RASIP1 (Ras interacting protein 1)
- KATNIP (katanin interacting protein)
- ZNF322 (zinc finger protein 322)
